Gene set: sp1 22099172 dental follicle cell gof human gpl11532 gse31628
Species: Homo sapiens
Database: Enrichr library TF-LOF Expression from GEO
Study: GSE31628
Set type: genes differentially expressed after knockdown, knockout, mutation or overexpression of the named gene
Resource: http://www.ncbi.nlm.nih.gov/geo/

Up-regulated or higher (165):
HGF, CTSL3P, FOXF2, NKX2-5, SNORD96A, CXCL16, MYH14, RTL5, SLC39A3, OR51A7, ITPRIPL1, SERPING1, MAML3, ASAH2B, SLC16A4, RANBP3, NT5C1B, IRF9, TIMP1, MYPN, IGF2BP3, COQ8A, PTGFR, F10, SERPINB4,
HLA-G, LOC100288332, ELF1, OR2T3, LMF2, KAT6B, SLC25A21, RUNX1T1, ROM1, CD36, PLAG1, SCNN1B, DGCR2, ZNF532, OPN3, EBAG9, STAT6, LACTB2, XPC, TAP2, CABP1, ANPEP, PTGS1, OR2C1, HLA-H,
ZNF804A, GARIN5B, EDARADD, SYT4, ADPRHL1, IFI6, UNC93B1, PRDM14, USP41P, ITGA5, TPT1-AS1, IGFL2, ACVR1C, ELN, ATRAID, STAT1, SLC5A9, PLGLA, GINM1, BCL9, MMEL1, CCL21, BAZ1A, MYEOV, LGALS9,
ZNF665, CTBS, BSG, ARSL, LAMA4, FGF7P6, SLC27A5, LAP3, DGCR6, MYLK4, INPP5K, LRRC37BP1, LYPD1, GRAMD1B, SIK3, ZSCAN9, KCTD15, HERPUD2, KRT37, MYH11, WSB1, NUCB1, ARL5B, SERPINB9P1, HTR3E,
KDM2A, PAQR7, ANKRD36B, ITGB7, PYCARD, MBD3, DYNLL1, DYDC1, LDHD, TXNIP, LOC641367, HLA-B, DEFB116, FAM222B, NDST2, TBL1Y, MT-CO2, EPGN, ATP5MF-PTCD1, ID3, MAP3K4, CXCL11, LGALS9C, RFXANK, RHD,
TRIM63, KRTAP2-3, PRDM13, IFITM3, THAP12, BRAT1, AGR2, SMAD6, ILDR1, METRN, NCOA6, MROH2A, CCL5, VWF, RUNX2, SNORA33, CHMP5, ZFAND4, HLA-J, FAM20C, SETD1B, PMS2, SOX11, PBX2, RBBP8NL,
CNGA2, ACKR3, GRK7, FAT3, GNGT2, CENPVL2, LCE1A, MIR99AHG, PSMB9, VEPH1, LOC100129940, ANXA2P3, HLA-C, ADAMTS16, DMTN

Down-regulated or lower (171):
SNORA3A VARS1 ARHGEF40 ATR EHBP1L1 RNF145 COL1A2 H3P6 CENPF ALYREF LOC100131826 LOC100129476 LHX9 TAS2R41 LGR5 CTNNAL1 NUP88 CTTN KIF11 ADSL RPS3A LRIG1 ENTPD7 SEL1L UQCRC1
LY75-CD302 AKTIP DSG1 AFG2A ZNF778 SLC35B2 RAB34 SCARNA1 ATP5F1A SMTN MCAM RPSAP19 TLCD3A GSTZ1 CENPM EIF4B NFKB2 FLNA APOBEC3A_B NMNAT1 NCS1 SNTG2 RASA4B WBP1 AK4
EMB NECAP2 RNASEH2A DR1 NUDT21 LOC100133106 LPP LARGE1 LOC728643 ITIH5 GPC6 COQ5 KIDINS220 MAP4K4 SCP2 STXBP5 RABGEF1 SLC35F5 BTF3L4 MAP3K7CL SEC16A CCNF KCNC1 ADIPOR2 LSS
BORCS5 CTAG2 PLGRKT POU5F2 LMNB2 DMBX1 LMO7DN SKIC3 SFXN4 MSLN PDK3 YWHAZ GFOD1 PHLDB2 RPS10P7 MLEC TONSL EXOSC3 MFSD6L LOC100132800 PXDN CDIP1 KCNH8 HDAC8 TACC3
MRAP SLC36A4 GLYCTK CPLANE1 PHGDH PGA4 ADH7 RPS27A ZBTB1 MYNN B4GALT7 CD93 NMRK2 NOL10 ITPK1 LMBRD2 JCAD VPS41 RPS18 AURKB IMPACT UBAC1 RCBTB2 CRSP8P MYOZ2
TRIM41 FAM149A HAS2 MACO1 ZNF106 PMAIP1 SERINC4 EPRS1 SYNM NCAPH LOC375295 H2AC17 BLMH ADRA1D POTEF FOCAD RABL2A AEBP2 ANKMY1 C11orf58 ATP9A PMVK VPS13A MRPL3 KCNMA1
POMGNT1 GSS RFESD MGAT4B WEE1 ROBO4 TMED3 MYADM GNB4 SLC35E1 COL1A1 ZNF45 DBX2 SNX24 DALRD3 SNORD76 MAPRE1 CLN8 ROBO1 FDPS EOGT
